# BRD-A18328003_GDC-0980_A375_24_h_1.11_um

Organism: Homo sapiens
Source: Harmonizome dataset LINCS L1000 CMAP Signatures of Differentially Expressed Genes for Small Molecules
Set type: small molecule perturbation
Association: gene-small molecule associations by differential expression of gene following small molecule perturbation
Measurement: gene expression by L1000 assay

Increased expression (117):
- 1060P11.3
- ABCC3 (ATP binding cassette subfamily C member 3)
- ACTG2 (actin gamma 2, smooth muscle)
- AHNAK2 (AHNAK nucleoprotein 2)
- AKAP1 (A-kinase anchoring protein 1)
- ALG13 (ALG13 UDP-N-acetylglucosaminyltransferase subunit)
- ANKRD36B (ankyrin repeat domain 36B)
- ANXA4 (annexin A4)
- ASMTL (acetylserotonin O-methyltransferase like)
- ATM (ATM serine/threonine kinase)
- ATP5MC2 (ATP synthase membrane subunit c locus 2)
- ATP9A (ATPase phospholipid transporting 9A)
- BTF3 (basic transcription factor 3)
- C1S (complement C1s)
- CAMLG (calcium modulating ligand)
- CCN3 (cellular communication network factor 3)
- CCNB1IP1 (cyclin B1 interacting protein 1)
- CD44 (CD44 molecule (IN blood group))
- CD55 (CD55 molecule (Cromer blood group))
- CDK5RAP3 (CDK5 regulatory subunit associated protein 3)
- CEMIP (cell migration inducing hyaluronidase 1)
- CSNK2A2 (casein kinase 2 alpha 2)
- DIAPH2 (diaphanous related formin 2)
- DST (dystonin)
- EEF1D (eukaryotic translation elongation factor 1 delta)
- EEF2 (eukaryotic translation elongation factor 2)
- EIF2D (eukaryotic translation initiation factor 2D)
- EIF2S3 (eukaryotic translation initiation factor 2 subunit gamma)
- EIF3G (eukaryotic translation initiation factor 3 subunit G)
- EIF4B (eukaryotic translation initiation factor 4B)
- EIF5A (eukaryotic translation initiation factor 5A)
- EPS8 (EGFR pathway substrate 8, signaling adaptor)
- ETHE1 (ETHE1 persulfide dioxygenase)
- FAM8A1 (family with sequence similarity 8 member A1)
- FEZ1 (fasciculation and elongation protein zeta 1)
- FGFR4 (fibroblast growth factor receptor 4)
- GATAD1 (GATA zinc finger domain containing 1)
- GBP2 (guanylate binding protein 2)
- GOLGA8A (golgin A8 family member A)
- GPNMB (glycoprotein nmb)
- GPX2 (glutathione peroxidase 2)
- GSDMB (gasdermin B)
- GUSBP3 (GUSB pseudogene 3)
- HIGD2A (HIG1 hypoxia inducible domain family member 2A)
- HLA-DPA1 (major histocompatibility complex, class II, DP alpha 1)
- HLA-DQA1 (major histocompatibility complex, class II, DQ alpha 1)
- HLA-DRA (major histocompatibility complex, class II, DR alpha)
- HLA-DRB1 (major histocompatibility complex, class II, DR beta 1)
- IFI6 (interferon alpha inducible protein 6)
- IFIT3 (interferon induced protein with tetratricopeptide repeats 3)
- IFITM1 (interferon induced transmembrane protein 1)
- IGBP1 (immunoglobulin binding protein 1)
- IGFBP5 (insulin like growth factor binding protein 5)
- IMPDH2 (inosine monophosphate dehydrogenase 2)
- IRS2 (insulin receptor substrate 2)
- ITGB4 (integrin subunit beta 4)
- ITPRID2 (ITPR interacting domain containing 2)
- KCNMA1 (potassium calcium-activated channel subfamily M alpha 1)
- LETMD1 (LETM1 domain containing 1)
- LGALS3BP (galectin 3 binding protein)
- LGR5 (leucine rich repeat containing G protein-coupled receptor 5)
- LINC00342 (long independently transcribed non-coding RNA 342)
- LOC100272216
- LRRC37A3 (leucine rich repeat containing 37 member A3)
- MET (MET proto-oncogene, receptor tyrosine kinase)
- MYLK (myosin light chain kinase)
- NONO (non-POU domain containing octamer binding)
- NOP53 (NOP53 ribosome biogenesis factor)
- NPDC1 (neural proliferation, differentiation and control 1)
- OGT (O-linked N-acetylglucosamine (GlcNAc) transferase)
- OLFM4 (olfactomedin 4)
- OPTN (optineurin)
- ORAI3 (ORAI calcium release-activated calcium modulator 3)
- PABPC4 (poly(A) binding protein cytoplasmic 4)
- PAM (peptidylglycine alpha-amidating monooxygenase)
- PBXIP1 (PBX homeobox interacting protein 1)
- PGLS (6-phosphogluconolactonase)
- PLCB4 (phospholipase C beta 4)
- POLR1D (RNA polymerase I and III subunit D)
- PRAME (PRAME nuclear receptor transcriptional regulator)
- PTPRO (protein tyrosine phosphatase receptor type O)
- QARS
- RBPMS (RNA binding protein, mRNA processing factor)
- RNASE4 (ribonuclease A family member 4)
- RNF128 (ring finger protein 128)
- ROBO1 (roundabout guidance receptor 1)
- RPL28 (ribosomal protein L28)
- RPL36 (ribosomal protein L36)
- RSL1D1 (ribosomal L1 domain containing 1)
- SAT1 (spermidine/spermine N1-acetyltransferase 1)
- SCD5 (stearoyl-CoA desaturase 5)
- SEMA3C (semaphorin 3C)
- SLC12A2 (solute carrier family 12 member 2)
- SLC35E1 (solute carrier family 35 member E1)
- SLC67A1 (solute carrier family 67 member 1)
- SNHG32 (small nucleolar RNA host gene 32)
- SOD2 (superoxide dismutase 2)
- SPATA20 (spermatogenesis associated 20)
- SSPN (sarcospan)
- SULF1 (sulfatase 1)
- TFF1 (trefoil factor 1)
- TFF3 (trefoil factor 3)
- TGFBR3 (transforming growth factor beta receptor 3)
- THBS2 (thrombospondin 2)
- TMEM63A (transmembrane protein 63A)
- TNFRSF10B (TNF receptor superfamily member 10b)
- TNFRSF11B (TNF receptor superfamily member 11b)
- TPCN1 (two pore segment channel 1)
- TRAF5 (TNF receptor associated factor 5)
- TRANK1 (tetratricopeptide repeat and ankyrin repeat containing 1)
- TSPAN4 (tetraspanin 4)
- TXNIP (thioredoxin interacting protein)
- UXT (ubiquitously expressed prefoldin like chaperone)
- VWA8 (von Willebrand factor A domain containing 8)
- ZNF277 (zinc finger protein 277)
- ZNF451 (zinc finger protein 451)
- ZNF91 (zinc finger protein 91)

Decreased expression (79):
ACSL1, AK4, ALDOC, ARG2, ATP6V1D, AURKA, BIRC5, CA2, CCNA2, CCNE2, CCNF, CD36, CDC25A, CDC42, CDCA3, CDK1, CDKN3, CENPA, CRABP2, CREB1, CTSZ, CYP1B1, DDIT4, DHCR24, DLGAP5,
EIF1AY, FEN1, FGFR3, FOXM1, GINS1, GLIPR1, GTSE1, GUCY1A1, H2AX, HSPA1A, HSPA2, ID3, IGKV4-1, ITGAE, KCTD12, KPNA2, LCP1, LMNB1, LMNB2, LMO2, LTF, MALL, MAP7, MELK, MLLT11,
MSX1, MYBL2, NEK2, NRGN, NUSAP1, OIP5, PBK, PLOD2, POLE2, RAD23B, RBM47, RBX1, RCAN1, RDH11, RIT1, RPS11, RRM2, SHCBP1, SNN, SPC25, SRGN, SRSF3, SRSF7, TRA2B, TUBB2A,
TUBB3, TUBB4B, TUBG1, UBE2S
